NGF
Rattus norvegicus, PTMsigDB

Category: sites that change under a treatment, curated by PhosphoSitePlus

Proteins with sites that go up (9):
- Akt1 (AKT serine/threonine kinase 1): S473 up; PMID 14662744, 11257444, 16316997, 15934941, 16177823, 12114502
- Atf2 (activating transcription factor 2): T53 up; PMID 12401814, 12196528
- Creb1 (cAMP responsive element binding protein 1): S133 up; PMID 9528766, 9687510, 12196528, 12114502
- Mapk1 (mitogen activated protein kinase 1): T183 up; Y185 up; PMID 17223854, 15935065, 10473611, 16611639, 12067229, 9528766 and 4 more
- Mapk3 (mitogen activated protein kinase 3): T203 up; Y205 up; PMID 17223854, 15935065, 10473611, 16611639, 12067229, 9528766 and 4 more
- Ntrk1 (neurotrophic receptor tyrosine kinase 1): Y499 up; Y683 up; Y684 up; PMID 12006576, 12067229, 11238898, 14662744, 14647472, 10656690
- Pa2g4 (proliferation-associated 2G4): S360 up; PMID 16642037, 21145366
- Prkci (protein kinase C, iota): Y265 up; PMID 11713277, 11891849
- Th (tyrosine hydroxylase): S31 up; PMID 11677263, 1973163, 1347949
